CRCGN017_MCF10A.TP53.M_24H:J22
Homo sapiens, Harmonizome dataset Carcinogenome Chemical Perturbation Carcinogenicity Signatures

pregnenolone 104.17 um perturbation at 24 h in MCF10A.TP53.M (Carcinogenome)

Set type: small molecule perturbation
Association: gene-small molecule perturbation associations by differential expression of gene following small molecule perturbation
Measurement: gene expression by L1000 assay

Increased expression (15):
- PACSIN3 (protein kinase C and casein kinase substrate in neurons 3)
- ADO (2-aminoethanethiol dioxygenase)
- SSBP2 (single stranded DNA binding protein 2)
- HBA1 (hemoglobin subunit alpha 1)
- FGFR4 (fibroblast growth factor receptor 4)
- C2CD2 (C2 calcium dependent domain containing 2)
- EPHB2 (EPH receptor B2)
- RAB21 (RAB21, member RAS oncogene family)
- NUCB2 (nucleobindin 2)
- CCDC85B (coiled-coil domain containing 85B)
- COMP (cartilage oligomeric matrix protein)
- GSTZ1 (glutathione S-transferase zeta 1)
- CNPY3 (canopy FGF signaling regulator 3)
- EPB41L4B (erythrocyte membrane protein band 4.1 like 4B)
- NRBF2 (nuclear receptor binding factor 2)

Decreased expression (10):
IARS2, ADH5, ANKRD10, OXA1L, G3BP1, DECR1, LETMD1, CIAPIN1, CHORDC1, PPP2R5E
